Organism: Homo sapiens
Source: Harmonizome dataset CMAP Signatures of Differentially Expressed Genes for Small Molecules
Set type: small molecule perturbation
Association: gene-small molecule associations by differential expression of gene following small molecule perturbation
Measurement: gene expression by microarray

Increased expression (98):
AKT3, ARHGAP35, SLC11A1, HEMK1, AHCYL1, MYBPC3, NINJ2, IL11, PKNOX1, IL3RA, PRDM10, GRSF1, OR1D2, MTUS1, UBR4, IL24, PAX5, GJA4, GOLGA2P5, CYLC1, MPZL1, ALK, MRTFB, ADAM28, NRP2,
IGHM, DCAF17, H2BC11, RANBP1, FOXD2, OR2H2, UAP1L1, PLD2, CLPS, HNRNPDL, KCTD20, NPEPL1, NF1, SIKE1, RAB26, E2F4, C1orf105, SAFB, CHPF, LIMK2, ZBTB20, CELA2A, NR1H3, CUL2, IL2RA,
GSPT1, KCNAB1, NLE1, SSH3, FOXO4, CES3, MCM3AP, RABEP2, SH3TC1, RASGRP2, ADAMTS8, TJP3, DGKG, PRDM1, FKBP9, OAS2, SOCS3, COLEC10, PTPRN2, LOC647070, CAPN2, PDLIM5, IFT54, SP110, NR3C2,
CHRNB2, LILRA2, NPVF, GPR35, GALC, ZNF492, HHIPL2, KANSL1L, MUC1, CHST5, FLOT1, ZFHX3, MIIP, TYMP, ODAD2, HOXA11, FCMR, DGCR5, APOE, F5, CD2, PEG10, ESM1

Decreased expression (97):
AGPAT4, TAGLN, CDKL1, SPAG4, PDE6C, OCLN, GATA6, TTC33, KDM8, KRT81, RAB33B, RGL1, NAG18, SPRYD7, PITPNM1, NSD1, TIGD6, MTHFD2L, CCL27, PPM1E, LIME1, TUT1, CGA, HPR, FUT8,
DSPP, H3C2, NABP2, INHBE, ARMCX4, MEGF8, DBR1, FOXRED2, ALDH2, GPR68, H2AC17, RBFOX1, FBRS, PKD1L1-AS1, VEGFC, DDN, KPNA5, TMEM212, NNAT, H2BC15, CDR2L, PPFIA4, KHDRBS2, UPB1, C8A,
CTH, TRMT9B, CNR2, FRMPD1, CLDN3, DTX2, AP5S1, H2AC13, NCS1, NXF2, MX2, DENND5B, MBL1P, ACYP2, CHAC1, SYTL2, HIVEP3, USP5, PIGH, SPATA1, PARP16, CPNE7, SNX16, RAB3IL1, ZSCAN31,
H1-4, APBB1IP, CNN1, SLC12A8, ZC3H12A, SERPINI2, GTF3C5, SLC16A6, SERPINE2, SV2A, IL1RAPL2, KLF3, RPS6KA2, CRYGC, SPACA9, TTLL1, TBC1D17, ELOA2, C8orf44, RFXAP, MPZ, MCUB

Gene set: sirolimus-2667
